Gene list: Doxofylline-483 mg/kg in Water-Rat-Heart-1d
Species: Rattus norvegicus
Database: Enrichr library DrugMatrix
Set type: genes differentially expressed in rat or human cells and tissues after a compound
Resource: https://ntp.niehs.nih.gov/drugmatrix/

Up-regulated or higher (306):
Abcb6, Abcc3, Abi3bp, Abra, Acta2, Actn2, Adora3, Akr1b1, Alas1, Alas2, Ankrd10, Ankrd13c, Anxa1, Anxa5, Aoc3, Ap2m1, Apoe, Arf4, Arl2bp, Arl5a, Arl6ip5, Atf3, Atp5pb, Babam2, Bhlhe41,
Bmp1, Bola1, Bpgm, Bri3, Brox, Bzw1, Bzw2, C1h11orf58, C1qc, Cacna2d1, Calm2, Capn15, Casq2, Cav1, Ccdc141, Ccdc80, Ccl2, Cd36, Cd63, Cdc50a, Cdip1, Cebpd, Cfl1, Cidea, Clic4,
Clns1a, Cltc, Clu, Cnn1, Cnn3, Col14a1, Col1a1, Col4a5, Col6a1, Cox5a, Cpt1b, Cpt2, Csrp1, Csrp3, Dapk1, Dcn, Dgat2, Dkk3, Dlat, Dnajc15, Dsp, Dstn, Dusp11, Dync1li2, Ece1,
Eif2b4, Eif4ebp1, Eif4g2, Eln, Emc3, Enc1, Epha4, Ergic1, Fbxl5, Fgf9, Fgl2, Fhl1, Fkbp1a, Flna, Gask1b, Gclm, Gda, Gdi2, Gfpt2, Ggh, Ghdc, Glod5, Glul, Gnao1, Got2,
Gpx3, Gpx8, Herpud1, Hipk1, Hmga2, Hnrnpa1, Hprt1, Hrg, Hspa8, Hspb7, Htra1, Ifngr1, Igfbp5, Inhbe, Itga8, Itgb1bp2, Itm2c, Jade1, Jam2, Jtb, Kdelr1, Kdelr2, Khdc4, Klhl41, Pnp,
Lamb2, Lamp1, Laptm4b, Ldb3, Ldha, Ldhal1, Lgals3, Lhfpl6, Lmcd1, Lmod2, LOC100125365, Loxl1, Ltap1, Ltbp4, Luc7l2, Lum, Lyve1, Maged2, Mat2b, Mfap5, Mfn2, Mgp, Mlip, Mmp2, Mpc1,
Mpst, Mrpl18, Msln, Mtarc2, Mtus1, Mxd4, Myh11, Myh9, Ndfip1, Ndufb11, Ndufb8, Nedd4, Nedd8, Nek7, Nfe2l2, Nfib, Nme2, Nnat, Nomo1, Npc2, Npm1, Nptn, Nptxr, Npy, Nudt4,
P4hb, Pck1, Pcolce, Pdk2, Pdk4, Pdlim3, Pecr, Pfdn5, Plbd2, Pld2, Plekhb2, Pmp22, Polr2f, Pon2, Popdc2, Postn, Ppfibp1, Ppp1cb, Ppp1cc, Prdx1, Prdx2, Prkag2, Prkar1a, Prph, Psmc1,
Ptcd3, Ptgis, Pttg1ip, Rack1, Rapgef5, Rarres2, Rbp1, Rcan2, Resf1, RGD1561181, Rheb, Rnase4, Rnasek, Rpl10, Rpl10a, Rpl12, Rpl23, Rpl32, Rps10, Rps11, Rps15, Rps17, Rps19, Rps20, Rps6,
Rpsa, Rrad, Rsl1d1, S100a4, Scn1b, Scn4a, Scn7a, Sdcbp, Sdhd, Selenof, Selenop, Selenow, Sesn1, Sfrp2, Sh3bgr, Slain2, Slc2a4, Slc4a1ap, Sln, Smpd1, Snrpel1, Sparc, Sparcl1, Spats2l, Sptbn1,
Srsf5, Stard10, Stard7, Stn1, Stt3b, Sub1, Sulf2, Sult1a1, Sytl2, Tacr1, Tagln, Tagln2, Tarbp2, Tceal9, Tcp1, Tfam, Tgfb3, Tgoln2, Thbs4, Timm13, Tmed2, Tmed7, Tmed9, Tmem50a, Tnni3,
Tnnt2, Tpd52l1, Tpm2, Tppp3, Tpt1, Trak1, Trappc13, Tspan12, Tspan3, Tuba1b, Txn1, Txndc12, Txnip, Uba2, Ube2b, Ucp1, Ucp2, Ugp2, Uqcrc2, Use1, Vdac2, Vdac3, Vim, Vkorc1, Vps25,
Vps51, Vwf, Wdr13, Wls, Xirp1, Zfp36l2

Down-regulated or lower (294):
Aasdhppt, Abca1, Abcb10, Acaa2, Acadl, Acadm, Acads, Acadvl, Acta1, Agl, Aifm1, Akr1a1, Aldh6a1, Amfr, Ankrd9, Anp32e, Apeh, Apln, Apoo, Aqp7, Araf, Arid2, Asic3, Atp1b1, Atp5f1a,
Atp5f1c, Atp5f1d, Atp5mc1, Atp5mc2, Bach1, Bcap31, Bckdhb, Bmal1, Brd2, Bsg, C1h19orf81, C1qbp, C20h6orf136, Ca14, Card19, Cavin3, Ccdc47, Ccnd2, Cd74, Cdc5l, Cdk19, Cggbp1, Chpt1, Ciao2a, Ciapin1,
Cisd1, Ckm, Clpx, Coa5, Coq10a, Cox10, Cox17, Cox6a2, Cox7a2l, Cox7b, Cox8b, Crat, Cryab, Cs, Csde1, Ctdsp1, Cul3, Cycs, Ddx6, Dhrs11, Dhrs7, Dnpep, Dram2, Dusp3, Echdc2,
Echs1, Eef1b2, Efnb3, Egln1, Ehd2, Ehd4, Eif2s2, Etfb, Fabp4, Fam111a, Fam120a, Fam162a, Fam89b, Fam98b, Fbxw5, Fermt2, Fh, Fhl2, Foxa3, Fth1, G0s2, Gatad2b, Gbe1, Gfm1, Gja1,
Gnat3, Golga4, Gpatch8, Gpcpd1, Guk1, Hadh, Hbs1l, Hcfc1r1, Hhatl, Hibadh, Higd2a, Hk1, Hrc, Hspa5, Hspb6, Htra3, Ibsp, Idi1, Iqsec2, Irx4, Isg20l1, Itga7, Ivd, Kansl2, Kcnk3,
Kgd4, Kmt2b, Lamtor1, Lamtor2, Ldaf1, Ldhb, Lix1l, Lman1, LOC100910973, LOC312678, LOC690109, Lynx1, Macrod1, Map2k5, Mavs, Mcee, Mcrip2, Mef2a, Micos10, Mkrn1, Mrfap1, Mrpl41, Mrpl42, Mrps18b, Mrps25,
Mrps35, Mrps9, Mybpc3, Myl3, Mylk3, Naa60, Napa, Ndufa10l1, Ndufa3, Ndufa5, Ndufb10, Ndufb5, Ndufb7, Ndufs2, Ndufs6, Ndufv2, Nexn, Cbfb, Nipsnap1, Nnt, Nrep, Ntmt1, Nudt3, Obscn, Oxsr1,
Pacc1, Pacsin2, Pacsin3, Pcsk6, Pde4dip, Pde6d, Pdk1, Penk, Pfdn1, Pgk1, Phb2, Pias1, Pip4p2, Pkdcc, Pklr, Pkp2, Plbd1, Pln, Plpp3, Pmvk, Pnpla2, Pnpt1, Podxl, Ppa1, Ppp1r14c,
Ppp1r18, Ppp1r3c, Prpsap2, Psma4, Psmb3, Psmd2, Psme1, Ptgr2, Pth2r, Ptp4a3, Ptpn11, Pts, Puf60, Pxmp2, Qki, R3hdm2, Rab11b, Rab3a, Rangrf, Rbpms2, Rgs5, Rhoc, Rhot1, Rnf10, Rnf114,
Rnf7, Rpl6, RT1-Da, Rtl8a, Samm50, Sdhb, Sert1, Sf3b2, Sirt5, Slc12a7, Slc16a1, Slc25a4, Slc35f5, Slc38a2, Smap2, Sms, Smyd2, Snx3, Sod2, Sorbs2, Spink8, Ssbp2, St3gal6, Suclg1, Dst,
Tcea3, Tfrc, Thada, Thap3, Timm10, Timm17a, Timm21, Tjp1, Tle5, Tm9sf2, Tmem126a, Tmem134, Tmem147, Tmem256, Tmem50b, Tnfsf12, Tnni3k, Tns1, Tpm1, Trak2, Tram1, Trap1, Trim72, Tsc22d4, Ttc1,
Ttc28, Tubb4b, Txlnb, Ube2l3, Uncx, Uqcrh, Urod, Usf2, Usp5, Vegfa, Vmp1, Wdfy1, Wdr83os, Wtap, Ybx1, Ywhag, Zeb1, Zfand6, Zfp330
